Organism: Mus musculus
Source: Enrichr library HDSigDB Mouse 2021
Set type: gene signatures collected for Huntington's disease research
Resource: https://www.hdinhd.org/

Genes (226):
Lyrm2, Prpsap2, Yrdc, Vrk3, Araf, Washc3, Babam2, Mkrn2, E2f5, Ppp2r5c, Erg28, Ccdc59, Naaa, Lhx2, Plekhf2, Rab12, Lrpap1, Ephx4, Cgref1, Adamtsl5, Suds3, Ppt2, Sgce, Chrdl1, Snrnp27,
Dok2, Gal3st3, Ciao2b, Med4, Pcmt1, Ap2m1, Fam151b, Tmem107, Zmat2, Trim28, Adck1, Reep6, Cebpzos, Psph, Ptrh2, Arhgdib, Mal2, Ptn, Rps27l, Myom3, Hmgb3, Mettl9, Arf4, Ugp2, Hapln1,
Churc1, Borcs5, Sil1, Klhdc9, Pabpc1, Fxyd2, Nutf2, Mettl8, Crabp1, Nprl2, Pgap3, Dhrs7b, Clptm1l, Ndufa1, Inafm1, Tpbgl, Cep19, Tfb2m, Gsk3a, Pdap1, Hmgn2, Med27, Mepce, Pigbos1, Wbp11,
Sem1, Mrps21, Kremen2, Pantr1, Lsm2, Polr2i, Slc35c1, Pomk, Mcm7, Vdac1, Txndc12, Ndufb10, Smpdl3a, Aif1, Nek6, Rhoa, Ddit3, Nip7, Lsm10, Irak1bp1, Hsdl1, Rpl27a, Gsr, Cdca4, Dap,
Znhit3, Stambp, Cd320, Dand5, Cd68, Rpa3, Mcemp1, Tmem60, Vhl, Dph2, Rbm7, Ubl4a, Bcl7b, Pex7, Tspyl1, Setd6, Alkbh2, Faap20, Yipf1, Pbx4, Ube2g1, Aimp2, Snrpa1, Mrps9, Isca1,
Dctpp1, Hsd17b10, Npy, Ecsit, Ankrd37, Rapsn, Pnrc1, Impdh1, Ifngr1, Actb, Rassf1, Cnot7, Pdcd6, Actl6a, Snf8, Snrpd3, Lcmt1, Tmed9, Dusp2, Ybx1, Cdc123, Cep57l1, Rcl1, Retn, Hdgf,
Arpc5l, Ccdc12, Dapp1, Bex1, Polr2e, Grb7, Ubc, Trim35, Tmbim4, Snrnp40, Nrm, Mrps33, Gna14, Evl, Fars2, Tceal3, Zbtb42, Clic1, Gatc, Sla2, Ywhaz, Fhit, Cript, Chmp2a, Orai2,
Cd302, Pwp2, Srd5a3, Xrcc4, Cdpf1, Zdhhc12, Dcdc2b, Chtop, Emc4, Leprot, Dctd, Prr3, Mat2b, Ormdl3, Btbd6, Cby1, Nhlrc1, Stx6, Timcc, Smn1, Ddx39a, Zcchc9, Copz1, Nrsn2, Sumo3,
Ss18l2, Acaa2, Egfl7, Mapkap1, Ino80c, Mrps18c, Cpped1, Psmg4, Chchd4, Chmp7, Mien1, Fbxw2, Terf2ip, P2ry12, Olfml3, Mettl23, Hpf1, Srgn, Eif4e3, Larp7-ps, Nudt16l1, Prelid3a, Nt5dc2, Commd10, Bloc1s6,
Lipt1

Set: Striatum RNA M40 Module (Mediumpurple3) PMID26900923
Study: PMID:26900923
